Gene list: A549 S3I-201 1ΜM 24H
Species: Homo sapiens
Database: Enrichr library Sciplex Drug Perturbation Signatures 2025
Set type: genes differentially expressed after treatment with a drug or compound
Resource: https://jaspar.elixir.no/

Up-regulated or higher (498):
SFT2D2, ANP32B, UBL4A, AGO2, HACD2, URB1, GNPDA1, SANBR, TK1, RILPL2, SDC1, GABRB3, PRP4K, CGGBP1, NELFB, ARF1, HECW1, NDUFS8, G2E3, NCOR2, PYGB, MYH9, YARS1, MAP3K4, RPL31,
STAU1, EP400, SNRPA, UBE2O, COX6C, AKR1C3, ABL1, ECPAS, TFDP1, HSPBP1, RIC8B, MCM4, USP32, GPBP1, CMIP, NCAPG2, MARK2, WWTR1, ATXN7L1, XRCC2, DHDDS, IPO9, TRMT2B, TRPC4AP, PRKRIP1,
FTL, ZFR, RPL18, E2F3, USP14, LRP11, KRT18, TTC3, NEBL, TRIM4, METTL8, AFAP1, ZDHHC9, OS9, CHRNA5, SH3PXD2A, FAT1, TMEM245, DNAJC13, DYNC1H1, TNS3, ZNF148, KRT81, CCT7, NPAS2,
PTPRA, GATAD2B, SFXN4, CMSS1, RRP7A, B4GALT5, FANCD2, DNM2, RABGAP1L, RFC3, GLYR1, DRAP1, MEIS2, USP3, PRKDC, NAAA, TNPO2, HNRNPA2B1, KCTD1, GDNF, RPS20, RAP1GDS1, USP48, EIF3J, ANKRD28,
SCAF8, SCD, FARSB, NAA20, SAMD8, BASP1, LIN9, GAPVD1, STIL, KPNB1, PRR11, MCM6, MORC4, MSL2, ABTB2, ANXA1, CLIP1, DDX56, XRCC5, PON2, UBB, CHST3, RPL5, ANLN, ZNF652,
PSMA4, WDFY1, TAF15, HELLS, CHD4, RRP1B, TKT, ENC1, SEC63, RNF216, SYT17, TOP1, PIK3CB, TSPAN3, SHQ1, MARCKS, CENPE, RALGAPA1, FKBP4, ARMC9, CNOT1, AKAP12, MAP4, PDSS2, KANSL2,
BSG, TOB1, GON4L, GNAS, INTS4, ANXA4, LIMCH1, ZW10, MYO1E, HSP90AB1, HNRNPU, TPM2, APLP2, ZNF3, GRB2, CD320, SUCLG1, PDS5A, CENPF, HSPH1, MRPS34, CLTA, RPS27L, TPR, SHARPIN,
NR2F6, ARPP19, RAD51B, LRRC58, INTS13, SMC3, PRKD1, HADHA, RAB3GAP1, TTC17, CEP128, MAML1, COXFA4, UBA1, AP2B1, PRMT7, ERH, S100A6, DPP9, EIF2S1, GALNT15, EIPR1, TPI1, FSD1L, UTRN,
CPLX2, UBE3C, KIF18B, SDHA, MARCHF5, DTL, CAVIN1, CSGALNACT1, DBF4B, CKAP5, DNAJA1, SH3PXD2B, TMPO, RPL37A, CCNK, RTN3, SEMA3C, PFN1, IGF2BP1, PPP2R5A, HSPD1, THADA, SEPTIN9, GLG1, NCAPD2,
GIGYF2, PRR14L, SGO1, MRTFA, CHST11, NVL, PTGES3, IQGAP1, PBRM1, FANCI, VCP, GIT2, LDHA, ELMOD3, PNN, SMARCA2, CTDSPL2, KIF14, PHGDH, MAP4K4, NUP107, FADS2, SNX5, PRRC2C, KDM5A,
GEN1, CDK5RAP2, DIAPH1, PCDHB11, WASF2, UBE2Z, VAV2, IQCK, SFSWAP, ZBTB43, MYO10, RALY, KPNA3, RAD18, PHB2, TNFRSF10B, ACTR3, ACTG1, RABEPK, RNF38, YWHAQ, BRCA1, UCHL1, COX4I1, RPS23,
XPO4, PLIN4, KLF12, CHD8, TMEM230, IFT81, PACSIN2, UQCRC2, SLC38A6, MTMR9, NXN, NUP62, PRPF3, BICD1, ENO1, BCAP29, HPCAL1, KDM1A, KTN1, SF3B1, RNF111, COA1, FAM20B, CSPP1, ZNF281,
DHX8, KIF2A, CAPNS1, SH3KBP1, NETO2, KIF13A, PWWP2A, YBX3, PHF19, MPZL1, RPLP1, SRRM2, SACS, AKAP9, AP3B1, FANCA, DEGS1, ERBIN, MLLT3, MAP7, SVIL, ZNRF3, SUPT6H, SPTBN1, TRIOBP,
TUFM, FLNA, ABCB8, SNAP25, MRPS18B, POTEF, KRT8, EIF5AL1, ZNF407, ARHGDIA, APPBP2, BRCA2, TUBA1B, KIF18A, MEGF9, RBL1, PDE6D, ELP6, FAM135A, HJURP, OSGIN1, TIMM50, ATF7IP, TPX2, CCT3,
DDB2, PRR12, SMG7, NEDD9, HSP90AA1, ABCC1, SMURF1, RSPO3, RBM3, NRIP1, MAP1B, GNA13, AKR1C2, DOCK5, MIS18BP1, TASP1, ASPM, RRM1, MTOR, PROSER2, GPR107, LOC112694756, TFB1M, KANSL1, KLF6,
SH3RF2, UBE2L3, EIF3M, CALR, WAC, BCAS1, PRMT1, MSI2, GYS1, UBE2K, TUBB, CDC27, MAGT1, ATRN, GART, EPC1, PBX1, AURKA, GPX2, ALDH18A1, PEBP1, DCAF1, SHOC2, PRRC2B, TOP2A,
LRPPRC, HSPA9, SLC7A5, MLH1, LRCH1, EIF4E2, DMWD, PCNX2, EIF1AX, MAP2K5, HECTD1, MTMR3, MBNL1, GPC1, BTBD7, TP53, QSER1, ZC3H8, KANTR, THBS1, CLSPN, MAP3K9, CYTH1, ASXL1, TALDO1,
SSRP1, MIPOL1, KMT2A, GMCL1, LARGE1, LMNA, CCDC57, ZBTB20, NUCKS1, IREB2, RPL28, ASF1B, GMDS, NPM1, HNRNPUL1, AKR1B10, TGIF1, AK1, CHCHD3, BCAP31, PSMD8, TRAPPC12, CLPTM1, PM20D1, PHAX,
PRKCE, STIP1, RPL37, NR2C2, HSDL2, SMC4, GAPDH, BRD4, PRKCI, POLK, MARCHF7, ACTN4, SRRM1, SERPINE1, TEX10, SLC41A2, ATAD2B, RNPS1, PEG10, YLPM1, MKI67, MCPH1, THRAP3, ASAP1, NOC2L,
EIF3I, ATP11C, ALDH3A1, AP4S1, RFWD3, RHOF, EIF4G1, ACLY, NRP1, CDC42EP4, PDE7A, PKN2, PROC, ITSN1, PSMF1, UBASH3B, SPTAN1, SCAMP3, FBL, RPL7L1, NUDC, CAPZB, PI4KA

Down-regulated or lower (499):
CUL3 LRP6 CDK13 PPP1R13B MTUS1 EPAS1 PITPNA PPFIA1 RPL13A STK24 STAG2 EREG SUSD1 ABCC3 ITPRID2 DOCK1 DUSP5 UBE2E2 ZNF254 CACNA1D ATP6V0A1 EGLN1 SUMF2 TTC7B KLF7
PARD3B CLIP2 TNRC18 NFATC3 TP63 DNMT3A SKIL RILPL1 ANK3 SLC25A33 FTO RFX7 ABI1 TP53I3 EML4 FOSL1 PIK3C2A CTPS1 TACC2 PTBP3 PDE4D STXBP3 SLC25A43 KIF1B PDIA6
ATOSA FOSL2 KIAA0319 TCF7L2 FGB PPARG LAMB1 HNF1A STAT3 RIOK3 MTDH SQSTM1 PTPRJ GBE1 EVI5 COP1 MEIS3 TFF1 CSTPP1 AFF1 MAP3K2 B4GALT1 TRPM7 TNPO1 WDR82
EYA4 RO60 COBL PHC3 TBL1XR1 SPPL2A TAOK3 ARHGAP5 HPGD VMP1 ATXN1 ADAR SREBF2 SNX9 TRA2A TMOD3 ZNF714 BTG1 VSIG10 CFAP36 ALCAM PPCDC AUH EVA1C KMT5B
KLHL20 RPS9 RHPN2 ARHGAP12 GALK2 CAPRIN1 GCLC AHCYL2 MPG SPIDR EPB41L1 ZNRF1 DUSP16 PMEPA1 MTR EPRS1 VCL PTP4A2 RAB3GAP2 ABCC2 MYO1D PHKB CSNK1G1 BMPR1B HNRNPC
FN1 ATP8B1 DENND1A PSME3IP1 KYNU INPP4A TLK2 ATF6 GPC6 DNAJC11 PALLD DHX37 GCLM GPR39 MKLN1 MGLL EFNA5 IDS TTC28 FNDC3A EHBP1 CP INPP4B GRAMD1B MPZ
HIP1 TNRC6B ATXN10 SRFBP1 MLH3 AGO3 ENOSF1 TNFSF15 ABHD12 CBFA2T2 FGA GNS CRIM1 MAP4K3 SLC23A1 NEDD4L ELL2 ARFGEF3 ANXA2 CSTF1 STRN3 CTDSP1 NBEA GULP1 DDX54
TPT1 NACA KIFC3 EXOC6B SEC14L4 RPAP2 ARHGAP17 MAML3 NUMB SMG6 TANC1 ZNF33A PCSK5 ZMYM4 ELMO1 ACYP2 GPATCH8 TOP2B STK32B P4HB BABAM2 MYH10 CAPN2 ZBTB38 TJP1
IGFBP4 SERINC5 SPRED2 RPLP2 POLR3A SFPQ RAPH1 THSD7A GPR75-ASB3 JMJD1C RIN2 TM4SF20 TM4SF1 SMAD5 MAN2A1 TGOLN2 TRIP12 ERC2 RAPGEF2 FAM107B UBE3D NCOR1 EP300 PRKAA1 NHSL1
NF1 PIGL ATE1 PTPRK RB1 FGD6 ANKRD11 USP36 YWHAG PELI2 PTPRG RORA SCN9A ZNF644 GRN NFE2L2 NMT1 GSK3B BIRC6 MCTP1 SESTD1 TFAP2A ALDH1A1 ATRX TPM4
ANXA7 RPL18A UGDH BBX RPS16 TXNRD1 COL4A5 ST7L NCOA6 AHCTF1 FBXL20 CNTN1 SLC25A13 LRPAP1 SERF2 PACS1 PTPN4 TM9SF3 SLC12A2 NINL LHFPL2 ITFG1 ARHGAP26 ASCC3 FBXO33
DHRS3 ZCCHC7 CHKA LCLAT1 ELK4 ANKRD17 CUEDC1 GPRC5A RALGAPA2 LPP GOLGA4 NFAT5 DOCK7 SEC61A1 RERE NCKAP5 ELF3 ARL15 RPN1 SEL1L3 DNM1 SFTPA2 XRN1 MAST4 PLEKHA5
XPNPEP3 OTUD7B GPRIN3 LRP5 CRTC3 PGM2L1 EPS8 PPP1R9A TAF1B LITAF THSD4 N4BP2L2 ARB2A TRAPPC9 TFPI GMPS NECTIN2 PHACTR2 PTGR1 MYO19 IGF2BP3 SETBP1 HSD17B12 AFG3L2 TMEM41B
SIMC1 NT5C2 ITGB5 PLD3 RNF41 KDM6A PLCB1 CAMK2D SLC27A2 CDK19 SPATS2L YTHDC2 ETNK1 PTPN3 AHI1 LPGAT1 PAPPA FHIT CCDC92 HOMER2 ATP2A2 DPP8 CEACAM6 CNKSR3 MPP3
AHNAK2 RNF213 FUT8 RAP1GAP2 ZC3H13 OSBPL3 EIF2A TACC1 GPCPD1 SEPTIN6 FA2H AGPAT3 SRSF4 RAI14 EIF4A1 MRRF PLPP1 NR4A1 PRKCA DARS1 HSPB1 HEATR5A CYFIP1 SRGAP1 PBX3
EIF4EBP1 BTBD9 LRRC28 DIDO1 RBM6 PARVA PCDH9 DGCR2 NTN4 CHD7 PARM1 NQO1 NDUFAF2 FNBP4 DAPK2 ACBD6 KIAA0232 ZFAND6 RPL15 APP TBK1 HIF1A FRS2 LLGL2 KDELR1
PDE7B CLASP2 TC2N GCFC2 CCAR1 FYCO1 EFR3A RBM39 RARRES1 CA12 TCF12 CAMK2N1 SIK2 IL6ST XIAP PDE3A ABCC4 INTS10 DAPK1 LXN ARHGAP44 OPHN1 KMT2E PTGS2 PUM2
TUBA1C TFCP2 FDFT1 GCC2 RPS11 ZFC3H1 KLF3 CD44 SYNRG LRP10 HUWE1 TBC1D8 WDR44 ST6GAL2 TANC2 BCAS3 DDX6 USP34 CHN1 TOP6BL PDXDC1 OSBPL10 CPLANE1 DPY30 EPHX1
USH1C NEIL3 AMMECR1 LUC7L3 SEC31A ARHGEF28 LRBA FOXP1 FRMD4A ADAM10 MORF4L1 PLA2G4A PLD5 ATP1B1 PARD3 NRG1 SEZ6L2 IMMP2L SHPRH GRAMD1A AGFG1 PDZD8 TSC22D1 SPAG9 SMYD3
VPS13C VPS53 BAIAP2L1 R3HDM1 HKDC1 SASH1 ZDHHC17 ARID2 CUX1 IGF2BP2 TXNL1 KDM3B CNTNAP3B RBFOX3 DNAAF9 MICU1 LRP1B RAB1A SLC22A3 FBXL17 RNF145 ROCK2 RBM47 RASEF
